Set: PF429242
Species: Homo sapiens
Database: Enrichr library Proteomics Drug Atlas 2023
Set type: proteins whose abundance changes after treatment with a compound
Resource: https://www.nature.com/articles/s41587-022-01539-0

Up-regulated or higher (146):
- ABCC9 (ATP binding cassette subfamily C member 9)
- ACTA1 (actin alpha 1, skeletal muscle)
- ACVR1B (activin A receptor type 1B)
- ACVR2A (activin A receptor type 2A)
- AMACR (alpha-methylacyl-CoA racemase)
- APOB (apolipoprotein B)
- ATXN7L2 (ataxin 7 like 2)
- BMERB1 (bMERB domain containing 1)
- BMPR1A (bone morphogenetic protein receptor type 1A)
- CALCOCO2 (calcium binding and coiled-coil domain 2)
- CAV2 (caveolin 2)
- CCT4 (chaperonin containing TCP1 subunit 4)
- CCT5 (chaperonin containing TCP1 subunit 5)
- CD63 (CD63 molecule)
- CDC25B (cell division cycle 25B)
- CDK10 (cyclin dependent kinase 10)
- CKM (creatine kinase, M-type)
- CNNM1 (cyclin and CBS domain divalent metal cation transport mediator 1)
- COL12A1 (collagen type XII alpha 1 chain)
- COL18A1 (collagen type XVIII alpha 1 chain)
- COPRS (coordinator of PRMT5 and differentiation stimulator)
- CST6 (cystatin E/M)
- CSTB (cystatin B)
- CTTN (cortactin)
- DNAJA1 (DnaJ heat shock protein family (Hsp40) member A1)
- DPY30 (dpy-30 histone methyltransferase complex regulatory subunit)
- EIF3CL (eukaryotic translation initiation factor 3 subunit C like)
- ENPP1 (ectonucleotide pyrophosphatase/phosphodiesterase 1)
- F2RL1 (F2R like trypsin receptor 1)
- FGFR2 (fibroblast growth factor receptor 2)
- FLNA (filamin A)
- FSCN1 (fascin actin-bundling protein 1)
- GAPDH (glyceraldehyde-3-phosphate dehydrogenase)
- GINM1 (glycosylated integral membrane protein 1)
- GM2A (ganglioside GM2 activator)
- GTSF1 (gametocyte specific factor 1)
- H4C1 (H4 clustered histone 1)
- HAS3 (hyaluronan synthase 3)
- HLA-B (major histocompatibility complex, class I, B)
- HMGCR (3-hydroxy-3-methylglutaryl-CoA reductase)
- HS6ST2 (heparan sulfate 6-O-sulfotransferase 2)
- HSP90AB1 (heat shock protein 90 alpha family class B member 1)
- HSPA8 (heat shock protein family A (Hsp70) member 8)
- IFITM3 (interferon induced transmembrane protein 3)
- IFNGR1 (interferon gamma receptor 1)
- IFT22 (intraflagellar transport 22)
- IGFBP6 (insulin like growth factor binding protein 6)
- IRF9 (interferon regulatory factor 9)
- ITM2B (integral membrane protein 2B)
- ITM2C (integral membrane protein 2C)
- JAGN1 (jagunal vesicle mediated transporter 1)
- KLK7 (kallikrein related peptidase 7)
- LAPTM4A (lysosomal protein transmembrane 4 alpha)
- LGALS1 (galectin 1)
- LRP10 (LDL receptor related protein 10)
- LTBP3 (latent transforming growth factor beta binding protein 3)
- MAP1LC3B2 (microtubule associated protein 1 light chain 3 beta 2)
- MARVELD3 (MARVEL domain containing 3)
- MBTPS1 (membrane bound transcription factor peptidase, site 1)
- MDH2 (malate dehydrogenase 2)
- MPZL2 (myelin protein zero like 2)
- MYH9 (myosin heavy chain 9)
- MYRF (myelin regulatory factor)
- NAP1L4 (nucleosome assembly protein 1 like 4)
- NBR1 (NBR1 autophagy cargo receptor)
- NCOA4 (nuclear receptor coactivator 4)
- NDFIP1 (Nedd4 family interacting protein 1)
- NDFIP2 (Nedd4 family interacting protein 2)
- NUCB1 (nucleobindin 1)
- NUCKS1 (nuclear casein kinase and cyclin dependent kinase substrate 1)
- PA2G4 (proliferation-associated 2G4)
- PAFAH1B2 (platelet activating factor acetylhydrolase 1b catalytic subunit 2)
- PARK7 (Parkinsonism associated deglycase)
- PCNP (PEST proteolytic signal containing nuclear protein)
- PDCD5 (programmed cell death 5)
- PDE9A (phosphodiesterase 9A)
- PDLIM7 (PDZ and LIM domain 7)
- PFN2 (profilin 2)
- PGAM4 (phosphoglycerate mutase family member 4)
- PKM (pyruvate kinase M1/2)
- PLCB4 (phospholipase C beta 4)
- PPP1R3D (protein phosphatase 1 regulatory subunit 3D)
- PPP3CB (protein phosphatase 3 catalytic subunit beta)
- PTPRS (protein tyrosine phosphatase receptor type S)
- PTTG1IP (PTTG1 interacting protein)
- R3HDM2 (R3H domain containing 2)
- RARG (retinoic acid receptor gamma)
- RBM47 (RNA binding motif protein 47)
- RCN2 (reticulocalbin 2)
- RFLNB (refilin B)
- RHOC (ras homolog family member C)
- RNF13 (ring finger protein 13)
- RNF130 (ring finger protein 130)
- RNF149 (ring finger protein 149)
- RPL13A (ribosomal protein L13a)
- RPL26 (ribosomal protein L26)
- RPL31 (ribosomal protein L31)
- RPL35A (ribosomal protein L35a)
- RPL36AL (ribosomal protein L36a like)
- RPS23 (ribosomal protein S23)
- RYK (receptor like tyrosine kinase)
- S100A14 (S100 calcium binding protein A14)
- SASH1 (SAM and SH3 domain containing 1)
- SDCBP (syndecan binding protein)
- SEPTIN4 (septin 4)
- SERINC3 (serine incorporator 3)
- SET (SET nuclear proto-oncogene)
- SLC16A6 (solute carrier family 16 member 6)
- SLC25A37 (solute carrier family 25 member 37)
- SLC26A11 (solute carrier family 26 member 11)
- SLC38A2 (solute carrier family 38 member 2)
- SLC49A4 (solute carrier family 49 member 4)
- SLC71A2 (solute carrier family 71 member 2)
- SNRNP70 (small nuclear ribonucleoprotein U1 subunit 70)
- SNRPG (small nuclear ribonucleoprotein polypeptide G)
- SP1 (Sp1 transcription factor)
- SQSTM1 (sequestosome 1)
- SUSD1 (sushi domain containing 1)
- TACSTD2 (tumor associated calcium signal transducer 2)
- TAF15 (TATA-box binding protein associated factor 15)
- TAX1BP1 (Tax1 binding protein 1)
- TBL1XR1 (TBL1X/Y related 1)
- TBX3 (T-box transcription factor 3)
- TFRC (transferrin receptor)
- TKT (transketolase)
- TMED2 (transmembrane p24 trafficking protein 2)
- TMEM160 (transmembrane protein 160)
- TMEM185B (transmembrane protein 185B)
- TMEM200A (transmembrane protein 200A)
- TMEM248 (transmembrane protein 248)
- TMEM59 (transmembrane protein 59)
- TNFRSF10B (TNF receptor superfamily member 10b)
- TNFRSF10D (TNF receptor superfamily member 10d)
- TNFRSF21 (TNF receptor superfamily member 21)
- TSN (translin)
- TSPAN3 (tetraspanin 3)
- TTLL4 (tubulin tyrosine ligase like 4)
- TYK2 (tyrosine kinase 2)
- UBA6 (ubiquitin like modifier activating enzyme 6)
- UGCG (UDP-glucose ceramide glucosyltransferase)
- VEZF1 (vascular endothelial zinc finger 1)
- VMP1 (vacuole membrane protein 1)
- ZDHHC2 (zDHHC palmitoyltransferase 2)
- ZDHHC20 (zDHHC palmitoyltransferase 20)
- ZFP37 (ZFP37 zinc finger protein)
- ZNF384 (zinc finger protein 384)

Down-regulated or lower (144):
- SCD (stearoyl-CoA desaturase)
- NEB (nebulin)
- HMGCS1 (3-hydroxy-3-methylglutaryl-CoA synthase 1)
- BCAM (basal cell adhesion molecule (Lutheran blood group))
- DNAJB2 (DnaJ heat shock protein family (Hsp40) member B2)
- ACSL3 (acyl-CoA synthetase long chain family member 3)
- GLA (galactosidase alpha)
- SLC25A17 (solute carrier family 25 member 17)
- TMEM231 (transmembrane protein 231)
- FKTN (fukutin)
- FDFT1 (farnesyl-diphosphate farnesyltransferase 1)
- NRIP1 (nuclear receptor interacting protein 1)
- DCDC1 (doublecortin domain containing 1)
- PYGM (glycogen phosphorylase, muscle associated)
- IER2 (immediate early response 2)
- SC5D (sterol-C5-desaturase)
- NFE2L2 (NFE2 like bZIP transcription factor 2)
- PIGL (phosphatidylinositol glycan anchor biosynthesis class L)
- GGH (gamma-glutamyl hydrolase)
- MEGF8 (multiple EGF like domains 8)
- PCSK9 (proprotein convertase subtilisin/kexin type 9)
- ASAH1 (N-acylsphingosine amidohydrolase 1)
- PXMP4 (peroxisomal membrane protein 4)
- GLT8D1 (glycosyltransferase 8 domain containing 1)
- YBX3 (Y-box binding protein 3)
- METTL22 (methyltransferase 22, Kin17 lysine)
- ALKBH5 (alkB homolog 5, RNA demethylase)
- HSD17B7 (hydroxysteroid 17-beta dehydrogenase 7)
- NECTIN3 (nectin cell adhesion molecule 3)
- PRMT6 (protein arginine methyltransferase 6)
- SERAC1 (serine active site containing 1)
- PAQR7 (progestin and adipoQ receptor family member 7)
- DDA1 (DET1 and DDB1 associated 1)
- JUND (JunD proto-oncogene, AP-1 transcription factor subunit)
- ZNF385B (zinc finger protein 385B)
- PRCP (prolylcarboxypeptidase)
- ATF3 (activating transcription factor 3)
- NPHP3 (nephrocystin 3)
- RNF115 (ring finger protein 115)
- FOSL1 (FOS like 1, AP-1 transcription factor subunit)
- DHCR7 (7-dehydrocholesterol reductase)
- JMJD8 (jumonji domain containing 8)
- DUSP4 (dual specificity phosphatase 4)
- MUC16 (mucin 16, cell surface associated)
- NKAPD1 (NKAP domain containing 1)
- ZNF250 (zinc finger protein 250)
- MAFF (MAF bZIP transcription factor F)
- NAAA (N-acylethanolamine acid amidase)
- TIAM2 (TIAM Rac1 associated GEF 2)
- LDLR (low density lipoprotein receptor)
- PIP (prolactin induced protein)
- ROR1 (ROR family WNT receptor 1)
- ANTXR2 (ANTXR cell adhesion molecule 2)
- CDKN1B (cyclin dependent kinase inhibitor 1B)
- FURIN (furin, paired basic amino acid cleaving enzyme)
- MVD (mevalonate diphosphate decarboxylase)
- TUBAL3 (tubulin alpha like 3)
- CYP51A1 (cytochrome P450 family 51 subfamily A member 1)
- ZNF274 (zinc finger protein 274)
- DOCK11 (dedicator of cytokinesis 11)
- ITGA6 (integrin subunit alpha 6)
- PIM1 (Pim-1 proto-oncogene, serine/threonine kinase)
- NEU1 (neuraminidase 1)
- SMPD1 (sphingomyelin phosphodiesterase 1)
- SGCB (sarcoglycan beta)
- IDI1 (isopentenyl-diphosphate delta isomerase 1)
- B4GALT4 (beta-1,4-galactosyltransferase 4)
- TRNP1 (TMF1 regulated nuclear protein 1)
- QPCTL (glutaminyl-peptide cyclotransferase like)
- CARD8 (caspase recruitment domain family member 8)
- MCL1 (MCL1 apoptosis regulator, BCL2 family member)
- SQLE (squalene epoxidase)
- PSMC1 (proteasome 26S subunit, ATPase 1)
- BLOC1S3 (biogenesis of lysosomal organelles complex 1 subunit 3)
- FGFBP1 (fibroblast growth factor binding protein 1)
- MTHFR (methylenetetrahydrofolate reductase)
- GPRC5A (G protein-coupled receptor class C group 5 member A)
- CSGALNACT2 (chondroitin sulfate N-acetylgalactosaminyltransferase 2)
- CNEP1R1 (CTD nuclear envelope phosphatase 1 regulatory subunit 1)
- MANEAL (mannosidase endo-alpha like)
- ACAT2 (acetyl-CoA acetyltransferase 2)
- QTGAL (queuosine-tRNA galactosyltransferase)
- STC2 (stanniocalcin 2)
- CPLANE1 (ciliogenesis and planar polarity effector complex subunit 1)
- MIB2 (MIB E3 ubiquitin protein ligase 2)
- SCPEP1 (serine carboxypeptidase 1)
- CTSZ (cathepsin Z)
- CCDC90B (coiled-coil domain containing 90B)
- PLEKHN1 (pleckstrin homology domain containing N1)
- LPIN1 (lipin 1)
- RPP25 (ribonuclease P/MRP subunit p25)
- CNTRL (centriolin)
- CDPF1 (cysteine rich DPF motif domain containing 1)
- MTA1 (metastasis associated 1)
- LYST (lysosomal trafficking regulator)
- MSMO1 (methylsterol monooxygenase 1)
- CCDC66 (coiled-coil domain containing 66)
- BBS4 (Bardet-Biedl syndrome 4)
- SCAP (SREBF chaperone)
- ST3GAL1 (ST3 beta-galactoside alpha-2,3-sialyltransferase 1)
- CAVIN2 (caveolae associated protein 2)
- CTSH (cathepsin H)
- CEP63 (centrosomal protein 63)
- MICA (MHC class I polypeptide-related sequence A)
- ACACA (acetyl-CoA carboxylase alpha)
- DHCR24 (24-dehydrocholesterol reductase)
- ACTN3 (actinin alpha 3)
- ARHGEF17 (Rho guanine nucleotide exchange factor 17)
- PAH (phenylalanine hydroxylase)
- ALS2CL (ALS2 C-terminal like)
- FLNA (filamin A)
- STARD13 (StAR related lipid transfer domain containing 13)
- ALG13 (ALG13 UDP-N-acetylglucosaminyltransferase subunit)
- CCND3 (cyclin D3)
- ZFP36L1 (ZFP36 like 1 zinc finger CCCH-type)
- SLC30A6 (solute carrier family 30 member 6)
- TSPAN9 (tetraspanin 9)
- CRPPA (CDP-L-ribitol pyrophosphorylase A)
- JOSD1 (Josephin domain containing 1)
- SREBF1 (sterol regulatory element binding transcription factor 1)
- FADS1 (fatty acid desaturase 1)
- LCLAT1 (lysocardiolipin acyltransferase 1)
- UQCR10 (ubiquinol-cytochrome c reductase, complex III subunit X)
- EHD2 (EH domain containing 2)
- FUCA2 (alpha-L-fucosidase 2)
- PPT1 (palmitoyl-protein thioesterase 1)
- RDH11 (retinol dehydrogenase 11)
- PHLDA2 (pleckstrin homology like domain family A member 2)
- MVK (mevalonate kinase)
- PLIN2 (perilipin 2)
- KLF3 (KLF transcription factor 3)
- ABCA12 (ATP binding cassette subfamily A member 12)
- FAM3A (FAM3 metabolism regulating signaling molecule A)
- CLCN7 (Cl-/H+ antiporter 7)
- UBXN2A (UBX domain protein 2A)
- RWDD2B (RWD domain containing 2B)
- MED30 (mediator complex subunit 30)
- ZNF304 (zinc finger protein 304)
- FUCA1 (alpha-L-fucosidase 1)
- BAHD1 (bromo adjacent homology domain containing 1)
- SREBF2 (sterol regulatory element binding transcription factor 2)
- SCARA3 (scavenger receptor class A member 3)
- SAMD4A (sterile alpha motif domain containing 4A)
- B3GNT3 (UDP-GlcNAc:betaGal beta-1,3-N-acetylglucosaminyltransferase 3)
